# CPC007 A375 24H-BRD-K74029109-10.0

Organism: Homo sapiens
Source: Enrichr library LINCS L1000 Chem Pert
Set type: genes differentially expressed after treatment with a drug or compound
Resource: https://clue.io/

Up-regulated or higher (47):
ALG12, CACNA1I, USP7, ING1, ABHD5, CMPK1, CACNB2, ANKRD12, NR0B1, KAT8, ADM, CCDC22, CALY, COPZ1, NR0B2, CCDC85B, CLN3, GPRASP3, ATP6V0E1, CD24, CPNE3, RNMT, EDA, DKFZP434A062, ATP6V1C1,
AKAP13, ZNF512B, TGFB2, PCM1, AURKA, NUCB2, FBXO9, AKT3, ACAA2, BHLHE40, DNAJC9, CD81, DYNC1LI2, HLA-DRA, AFF1, ABI2, EP300, IGHA1, CDK16, DHDDS, INF2, CLN5

Down-regulated or lower (67):
- PPP1R7 (protein phosphatase 1 regulatory subunit 7)
- TMEM97 (transmembrane protein 97)
- CPE (carboxypeptidase E)
- CTNNAL1 (catenin alpha like 1)
- BCLAF1 (BCL2 associated transcription factor 1)
- CHRNA4 (cholinergic receptor nicotinic alpha 4 subunit)
- CLEC7A (C-type lectin domain containing 7A)
- CDC14B (cell division cycle 14B)
- ENPP1 (ectonucleotide pyrophosphatase/phosphodiesterase 1)
- ZP2 (zona pellucida glycoprotein 2)
- ACRV1 (acrosomal vesicle protein 1)
- BBS4 (Bardet-Biedl syndrome 4)
- BZW1 (basic leucine zipper and W2 domains 1)
- TARBP1 (tRNA guanosine 2 -O-methyltransferase TARBP1)
- EBLN2 (endogenous Bornavirus like nucleoprotein 2)
- CD3E (CD3 epsilon subunit of T-cell receptor complex)
- HSPG2 (heparan sulfate proteoglycan 2)
- FOXO3 (forkhead box O3)
- KCNN2 (potassium calcium-activated channel subfamily N member 2)
- CDC42EP4 (CDC42 effector protein 4)
- POU4F3 (POU class 4 homeobox 3)
- PSG3 (pregnancy specific beta-1-glycoprotein 3)
- CEP97 (centrosomal protein 97)
- COPS7B (COP9 signalosome subunit 7B)
- PEBP1 (phosphatidylethanolamine binding protein 1)
- KDM3A (lysine demethylase 3A)
- ZNRF4 (zinc and ring finger 4)
- PRDM4 (PR/SET domain 4)
- APPBP2 (amyloid beta precursor protein binding protein 2)
- BMP15 (bone morphogenetic protein 15)
- CTRB2 (chymotrypsinogen B2)
- ZNF839 (zinc finger protein 839)
- PRLH (prolactin releasing hormone)
- TRPM3 (transient receptor potential cation channel subfamily M member 3)
- AMDHD2 (amidohydrolase domain containing 2)
- NPRL3 (NPR3 like, GATOR1 complex subunit)
- AVEN (apoptosis and caspase activation inhibitor)
- DNAI2 (dynein axonemal intermediate chain 2)
- TCF12 (transcription factor 12)
- LINC00574 (long independently transcribed non-coding RNA 574)
- DLD (dihydrolipoamide dehydrogenase)
- ACSBG1 (acyl-CoA synthetase bubblegum family member 1)
- RPL23AP7 (ribosomal protein L23a pseudogene 7)
- JADE2 (jade family PHD finger 2)
- PIGB (phosphatidylinositol glycan anchor biosynthesis class B)
- CALU (calumenin)
- ZNF93 (zinc finger protein 93)
- CCL18 (C-C motif chemokine ligand 18)
- EPB41L1 (erythrocyte membrane protein band 4.1 like 1)
- CDKN2D (cyclin dependent kinase inhibitor 2D)
- POLR1HASP (POLR1H antisense, pseudogene)
- NDUFS3 (NADH:ubiquinone oxidoreductase core subunit S3)
- CD164 (CD164 molecule)
- CAPN10 (calpain 10)
- EIF5A (eukaryotic translation initiation factor 5A)
- ZNF84 (zinc finger protein 84)
- COL4A3 (collagen type IV alpha 3 chain)
- PRDM2 (PR/SET domain 2)
- NR4A2 (nuclear receptor subfamily 4 group A member 2)
- ARHGAP28 (Rho GTPase activating protein 28)
- PTMA (prothymosin alpha)
- LDAH (lipid droplet associated hydrolase)
- AKT1 (AKT serine/threonine kinase 1)
- DIPK2B (divergent protein kinase domain 2B)
- DR1 (down-regulator of transcription 1)
- RADX (RPA1 related single stranded DNA binding protein, X-linked)
- COPS8 (COP9 signalosome subunit 8)
